Organism: Mus musculus (genes given as human orthologs)
Source: Harmonizome dataset RummaGEO Gene Perturbation Signatures
Set type: gene perturbation
Association: gene-gene perturbation associations by differential expression of genes across RNA-seq samples from NCBI GEO
Measurement: gene expression by RNA-seq

Increased expression (152):
APOB, DDIAS, NELL2, DPF2, KCTD10, TMEM63C, CCNG1, H2AJ, SDF2, ACSM1, KIRREL1, FAM216A, GLIPR1, TCERG1L, FLCN, PRR9, TAF13, LRAT, OR5AU1, GPRIN2, OR7C2, ELOA, SKP1, FAT2, ZMYM1,
CACNA1F, FAM186A, ZSWIM2, SPSB3, DNAH9, MSMB, CRACR2B, CPA6, HIF1AN, GPR153, ADAR, SOX4, MYH2, POLR2A, HMX2, BLCAP, RILP, WDR17, EPYC, MKNK2, DCAF7, FAS, TSPYL1, CLCA2, TNFSF4,
RSRP1, KCNJ11, PAQR3, DDAH1, NKX3-1, ACOX1, DDI1, C5orf15, COMMD3, CNGB1, AAAS, PATZ1, CRHR2, TP53INP1, CAPRIN1, ABCB5, CHTOP, DAZL, ALDOB, ATP6AP1, NOCT, KPNA7, MCAM, SF3B4, ICMT,
BAD, TRPA1, HNMT, FASN, TUBA1A, AEN, CNPPD1, RNF39, ICAM1, NUDCD2, ASB4, COX14, CASR, CCDC136, GTSE1, CHD3, PDCL2, EIF1AD, ZNF711, LMTK3, WASHC1, CFAP141, PPP2R2B, FGFR2, ERICH2,
SEC61A1, PDZRN4, HDAC1, RPS6KA1, NLGN2, EIF4G2, FBXW5, ARRB2, GZMM, ZNF207, ULBP1, KCNS1, TEX15, VANGL2, LAPTM5, WDR6, MTA2, FRAT2, ADAMTS9, TAF8, PMFBP1, CRB2, TPO, RETREG3, CWH43,
CLDN8, ATG101, SLC17A6, TUG1, MARK1, TMEM117, SLC6A8, FRMPD4, ARPP19, MAP1LC3B, CHMP1A, C18orf63, VCP, NWD2, SNX17, SPINK6, SDR9C7, PSRC1, AQP7, ZCCHC14, PIM2, ASZ1, ADAMTS19, DDIT4L, DNM1,
C19orf84, GPANK1

Decreased expression (230):
PCCA, CDC42BPA, SLC39A11, HERC1, C18orf54, ZNF277, PRPF6, DOCK2, ANKRD13C, SYNE2, DNAJC11, R3HDM2, SMYD3, MYCBP2, PRKCB, SORL1, ARSG, BCAS3, NAPEPLD, TMEM131, FRYL, MED27, BAZ2B, EXT2, IFT81,
LPP, ATP8A1, KRT222, DDX10, LYST, MAML2, CPSF3, SIPA1L1, SH3KBP1, CD55, TRAPPC9, MACF1, ARID1B, HLCS, TTC28, FOXP1, ELMO1, UBA6, CDKAL1, EXOC2, INPP4B, PPHLN1, NIPBL, CRYL1, PDS5B,
SHLD2, ASCC3, DRC5, THOC2, PHKB, ZHX3, SND1, METTL25, TXNRD1, ARAP2, OXCT1, EPB41L2, TNFAIP8, QTMAN, PRKCE, DOP1A, GBE1, ISOC2, CAMK1D, DDRGK1, CAST, BTBD7, INSYN2B, RSRC1, THOC6,
PARN, ZEB1, SH2D2A, DTD1, HDAC8, DENND1B, SMURF1, ERI3, ANKRD44, TDRD3, SLC9A9, UTRN, MDN1, SHLD1, MRTFB, BLTP1, OSBPL9, ARB2A, ELP4, TMEM161B, RARS2, RABGAP1L, DOCK10, C1QTNF4, IPO8,
NUMB, PRKDC, CUL1, NCOA1, ASAP1, RPAP2, PRKCZ, MAP2K5, BBX, PPP3CA, BRAF, GPHN, ARHGAP26, MAN1A1, NCOA2, EEFSEC, AP3B1, ATXN1, MAP3K5, CNOT2, CHCHD3, ZMYND11, TES, LRCH1, TGFBR2,
PTPN7, PRORP, HACE1, ITPR1, FOCAD, SUCLG2, COG5, ITPR2, PLEKHN1, HUWE1, SLC38A9, MNAT1, PXK, AFF3, DYNC2H1, KMT2C, MED13L, TASP1, IMMP2L, ADK, MBD5, TBCD, ARHGAP15, FARS2, PMEPA1,
RAB3GAP1, MLLT3, USP47, ATRX, NSMCE2, RABEP1, SNTB1, ORC3, POLR3E, MSI2, METTL16, NLN, EPRS1, MTX2, CAMK2D, CUX1, USP33, RNGTT, BTBD9, MGMT, MYL11, LRIG1, MCU, EIF4G3, CAPN11,
CARD11, AFG2A, ANO6, PARD3, FOXN3, SFXN4, SFSWAP, TPP2, CYRIB, RFTN1, ST6GALNAC3, RREB1, ZFP1, FTO, CDK5RAP2, TAF3, CAMK4, BZW2, SVIL, POC1B, SSH2, MAST2, ARL15, PIK3CG, VPS13B,
DIAPH2, LGALS9, SLC35D4, EP400, SUMO3, KPNA4, PHYH, PI4KA, SCAPER, FRY, WWOX, NEDD9, ALPK3, PKN1, SKAP2, TRAPPC10, STX8, SLMAP, SRGAP2, UMAD1, PATJ, ATP9B, ZBTB20, WDHD1, RSU1,
MSRA, BACH2, NUP160, PRKAG2, BTRC

Gene set: GSE246716_0_v_1_trappc1_mouse
wt fresh mlns spleens vs trappc1 fresh mlns spleens ko (RummaGEO, )
Study: GSE246716
Link: https://rummageo.com/term-search?q=GSE246716
